APBB2
Homo sapiens, CM4AI KOLF21J CRISPRi Gene Perturbation Atlas, Harmonizome

Up-regulated genes (272):
ABCC9, ABHD15, ABI3, ACOX2, ADAMTSL4, ADAP1, ADAT3, ALAS2, ALDH8A1, AMBP, ANLN, AP1B1, APBB1IP, ARMH2, ASAH2, ASB14, ASCL2, ATP8B3, B4GALNT2, BARX1, BBIP1, BCAS1, BICDL2, BRICD5, BTNL2,
C11orf52, C1QTNF7, C1QTNF8, C20orf204, C2orf81, C7orf25, CA1, CALHM5, CARNS1, CATSPER4, CBX8, CCDC170, CCL24, CCNB3, CD27, CDK9, CDRT15L2, CHIT1, CHRFAM7A, CHRM4, CIMAP1B, CIROZ, CLEC1A, CLGN, COL19A1,
COPZ2, COX7A1, COXFA4L2, CPHXL2, CPN2, CRX, CRYGB, CSF3R, CSNK1E, CST11, CYP26B1, CYS1, DCST2, DDTL, DDX43, DDX47, DHX40, DLX2, DRC5, DUSP10, DYNAP, ECHDC1, EDN2, EIF2S3B, ENAH,
ENTHD1, ENTPD2, EPHB3, ERFE, ETV2, EXOC1, F2RL2, FAIM2, FAM153A, FBXO28, FBXO39, FGF18, FGL2, FSHR, FSTL1, GADL1, GALNT9, GBP3, GCM1, GFI1, GIMAP4, GIPR, GJA5, GJC2, GLT1D1,
GMNC, GNAT3, GNGT2, GOLGA6A, GOLGA8H, GOLGA8R, GPR12, GRINA, GSDMA, GUCY2F, HBQ1, HES7, HHIPL2, HJV, HMGB4, HPX, HRAS, HRH1, HS3ST6, HTR1B, IGIP, IL12B, IL1B, INPP1, IP6K1,
ITGA11, KAT2B, L2HGDH, L3MBTL1, LAPTM5, LILRA6, LMNTD2, LMOD3, LMX1B, LOXL4, LPAR5, LRRC61, LRRC71, LRTM3, LTBP2, LYL1, MAP3K6, MAP6, MAPK8IP2, MBLAC1, MCHR1, MEIS2, MESP1, MFN2, MFSD2A,
MOCS1, MRPL2, MSANTD1, MSC, MSX1, MUSTN1, MYBPHL, MYH13, MYO10, MYO1A, NAPB, NCR3, NDUFV2, NEU4, NLRP1, NOBOX, NPFFR1, NUTM2A, OR13A1, OR2A25, OR4D1, OR6B1, OTUD6A, OXGR1, P2RY13,
PANX3, PAX3, PBX4, PCDH9, PCDHB10, PCDHGC5, PCLAF, PDE6A, PGM5, PHACTR3, PIWIL1, PLCXD1, PLEKHD1, PLXNB3, POLR2A, PRPF40B, PRR14, PRSS36, PVRIG, RASSF5, RASSF9, RBL1, RBM24, REN, RFPL2,
RGS2, RHAG, ROBO4, ROGDI, RSPH4A, SCEL, SCG2, SCIN, SCNN1B, SCNN1D, SCRT2, SERTM1, SEZ6, SFTPB, SH3TC1, SHCBP1L, SHE, SLC17A8, SLC28A1, SLC38A10, SMCO3, SMCP, SNAP91, SP3, SPNS2,
SPON2, SSTR5, SSX3, STRC, STX19, SULT1A3, SULT1B1, TACR2, TBC1D26, TECRL, TEX48, THBD, THSD8, TLR6, TMC8, TMEM132E, TMEM184A, TMEM184C, TMEM215, TMEM271, TMEM52B, TMPPE, TMPRSS2, TMX2, TNFRSF9,
TOPAZ1, TPK1, TRIM13, TRIM77, TTLL2, TXLNB, UGT1A7, UGT3A1, USP2, VN1R2, VPREB3, VXN, WDR93, WNT10B, WSCD1, ZFP57, ZGLP1, ZNF341, ZNF492, ZNF503, ZNF629, ZNF662
